Organism: Mus musculus (genes given as human orthologs)
Source: ChEA3 benchmark signatures
Content: genes that go up after a single transcription factor is knocked out, knocked down or overexpressed (GEO study)

Genes (213):
KIF20A, BHLHE40, ELF5, RAB18, OCLN, VNN1, CAMP, TAF1B, JAK1, PRR9, FUT1, SLC40A1, FAR2, CD9, CILP, CCNG2, FETUB, KRT35, PARD3, CBL, MR1, FGF1, PARD6G, KRT85, NEBL,
MYL2, MC2R, CD83, CKMT1A, ANK1, LRRC15, CORIN, EXPH5, TNFRSF19, TNMD, TWSG1, CDKN2B, ECHDC1, ABHD14B, CCN2, MID2, ARG2, PEX3, CD2AP, EDNRB, MIR205, SDR16C6P, CLDN23, TBC1D15, MET,
NCF1, DSC3, PON3, DCT, RNASE1, LGALS3BP, GPX3, SLC39A10, NID2, KRT28, PTPN13, SERINC1, ASPM, RASSF9, PCDH18, GEM, GSTA4, TOP2B, GORAB, CATSPERZ, DDIT4, HHIP, KRT77, KRT80, TRIM29,
CXADR, KRT71, RGS18, SEMA3A, PTHLH, KRT34, ENPEP, TRIM2, HSD17B2, MME, CD14, GHR, GNPTAB, CYP17A1, ARHGAP18, CLDN8, STEAP4, RHBG, SRD5A1, VCL, F3, SPP1, DDX60, MTMR1, TYRP1,
ADIPOQ, PRKCH, SEMA3D, KIF11, CTNNB1, GSTA2, CD74, SUN1, KRT19, CFAP97, DOCK1, CALHM5, NR1I4, SMC1A, UPK3B, ABCA1, PTGFR, MOB1A, HPGDS, MED27, PSORS1C2, LIN7C, LPAR3, NBR1, GSTA3,
DDX19A, FXYD3, EAF2, NUP205, P4HA1, GOLPH3L, TGIF1, NEDD4, IL34, RASSF6, PMEL, WDR47, LGALS9, ALB, CAP1, CLCA2, CTSE, CEP192, MYH14, EIF4G1, H2BC27P, MST1, HCAR2, P2RY1, PLBD1,
GFRA1, RSAD2, HNMT, ARHGAP1, SLC15A2, WNT3, GAN, GPR37, TSPYL4, CCL3, LY86, RGS5, SPRR1A, TGFBR3, KRT26, KLK6, BCL6, KRT75, SDR16C5, APOE, KRT25, EPHA4, DSC1, FAAH, LCE3C,
H3-3B, KDM3A, ABCC3, CTSG, CYP2G1P, RDH11, COL14A1, KLHL24, C6, AHCYL1, BBOX1, ADAM17, IKZF2, FGL2, VPS35, TCHH, ARHGAP21, PCGF1, CLDN10, DYNAP, MBTPS1, MUC15, KRT27, RAB40C, LRAT,
HSD11B1, CD109, KRT73, TOX3, IL15, VDR, MXI1, RDH12, FZD4, SLIT2, CLEC12B, VAV3, CLEC10A

Experiment: NR3C1 KO MOUSE GSE23724 CREEDSID GENE 3014 UP
